Organism: Rattus norvegicus
Source: Enrichr library DrugMatrix
Set type: genes differentially expressed in rat or human cells and tissues after a compound
Resource: https://ntp.niehs.nih.gov/drugmatrix/

Up-regulated or higher (314):
Abra, Acaa2, Acadl, Acat1, Acot13, Actr10, Adprhl1, Ak3, Amfr, Ankrd13c, Anpep, Anxa1, Aopep, Ap1s2, Apol9a, Arhgap44, Arl2bp, Arl6ip5, Asic3, Atp5f1c, Atp5mc3, Atp6v0b, B3galnt1, Babam2, Bag1,
Bag3, Baiap2, Bckdhb, Bhlhe41, Bola1, C1qb, Cabcoco1, Capg, Carhsp1, Ccl2, Ccn2, Ccnd2, Ccng1, Cd14, Cd63, Cdkn2c, Cfl1, Chchd3, Chrac1, Ciao2b, Clic2, Clns1a, Clta, Clu, Cmbl,
Cope, Cops4, Cops6, Coq3, Cox6a2, Cox7b, Cpt1b, Cr1l, Cryab, Csrp3, Cstb, Ctnnal1, Dapk1, Dctpp1, Ddx24, Decr1, Diaph1, Dnajc15, Dnajc8, Dot1l, Dph3, Eef1b2, Eef2, Efr3a, Eif2s1,
Eif2s2, Eif3h, Eif4a1, Eif4g2, Eif5b-ps1, Entrep1, Etf1, Etfb, Ets2, Exosc4, Faap24, Fabp4, Fam111a, Fam98a, Fbxo11, Fgl2, Fhl1, Fitm1, Flna, Folr1, Fzd5, Gadd45a, Gbe1, Gclm, Glod5,
Glrx3, Glul, Gpihbp1, Grpel1, Gstp1, Habp4, Hddc2, Hmgb1, Hmgn1, Hmox1, Hrg, Hsd17b10, Hspa4, Hspb8, Hspe1, Ibsp, Ifngr1, Ifrd1, Ift43, Irf2bpl, Itgb1bp2, Itpa, Jade1, Jtb, Kank1,
Kcna2, Kdelr1, Kdelr2, Khdc4, Klc1, Klf6, Klhl41, Lage3, Lamb1, Lamp1, Ldaf1, Ldb3, Lgals1, Lgals3, Lhfpl6, Lmcd1, LOC100125365, LOC100910558, Lrrfip1, Ltap1, Luc7l2, Mdh1, Mdh2, Med21, Mgp,
Mlip, Mmp2, Mrpl11, Mrpl15, Mrpl17, Mrpl21, Mrpl27, Mrpl28, Mrpl9, Mrps23, Mrps33, Mrps35, Msl3, Myh9, Mylk3, Mypn, Napa, Ndufa3, Ndufa5, Ndufb5, Ndufb7, Ndufb8, Ndufs6, Ndufv2, Nedd8,
Nifk, Nme2, Nomo1, Obscn, Osbpl9, Pacc1, Palm2akap2, Pccb, Pcolce, Pdcd2, Pdcd6ip, Pdk4, Pdlim1, Pdlim3, Pdlim4, Perp, Pfdn2, Pfdn5, Pgap6, Phlda3, Pitrm1, Pklr, Pla2g4a, Plaat3, Plk2,
Polr2g, Pop5, Postn, Ppargc1a, Ppfibp1, Ppp2ca, Psma2, Psma4, Psma5, Psma6, Psmb10, Psmb3, Psmb4, Psmb7, Psmc1, Psmc2, Psmc4, Psmd12, Psmd2, Psme1, Psme2, Psme4, Ptcd3, Qki, Rad23b,
Raly, Ran, Rapgef5, Rbis, Rbm18, Retreg1, RGD1561181, RGD1563521, RGD1565157, Rhoc, Rnaset2, Rpl10a, Rpl12, Rpl23, Rpl32, Rpl35a, Rps10, Rps15, Rps17, Rps19, Rps20, Rps3a, Rps6, Rps8, Rpsa,
Rras2, Rrm1, Rsl1d1, Rtn4, S100a13, S100a16, S100a4, S100a9, Sae1, Sar1b, Sars1, Sdf4, Selenof, Selenow, Slc4a1ap, Snrnp27, Snrpel1, Sod1, Son, Sorbs1, Sparc, Spop, Srrm2, St3gal5, Stat3,
Stmn1, Stt3b, Stx4, Swi5, Tbca, Tcea3, Tceal8, Tceal9, Tcf4, Tcp11l2, Timp2, Tmed2, Tmed9, Tmem256, Tnfrsf12a, Tnfsf12, Tnks2, Tnni3, Tpd52l1, Tsc22d1, Tubb5, Txn1, Txndc12, Tyrobp, Uba2,
Ubqln4, Ugp2, Uqcc2, Urod, Use1, Uxt, Vamp5, Vdac2, Vim, Washc3, Xirp1, Ybx1, Yipf3, Zfp36l2

Down-regulated or lower (286):
Sparcl1, Tpm4, Got2, Trim63, Sdhb, Dnaaf9, Src, Kgd4, Ypel3, Macrod1, Schip1, Arf5, Cavin3, Map3k12, Egln1, Uso1, Mybpc3, Banf1, Rtl8a, Herpud1, Ankmy2, Araf, Khk, Pabir1, Htra3,
Hrc, Dlc1, Pdk2, Ctdsp1, Sert1, Rcan2, Hmga2, Nedd4, Pttg1ip, Gpc1, Nlgn2, Pgam1, Grn, Selenop, Vdac3, Scn7a, Rpl10, Cavin1, Adam10, Phldb1, Atp5f1d, Egln3, Hand1, Septin2, Itm2c,
Rab11b, Immt, Ciapin1, Ddit4l, Kansl2, Cops9, Dab2ip, Plxnd1, Scp2, Guk1, Ndufb11, Lmod2, Tspan3, Rere, Hspb3, Sptbn1, Fos, Clic4, Popdc2, Coa5, Ehd1, Dstn, Rhot1, Pfkm, Prph,
Tubb4b, Tob2, Hnrnpm, Col5a1, Atad1, Fblim1, Adprs, Sgcb, Cd1d1, Rpl6, Tprg1l, Akap1, Suclg1, Lamtor1, Sirt5, Babam1, Tjp1, Rab3a, Pecam1, Calm3, Smpd1, Rack1, Septin4, Bri3, Prpf6,
Dennd5a, Nap1l4, Mag, Tfrc, Tpm1, Adam15, Chd4, Plec, Timm17a, Gnb1, Hacd1, Atp5mc1, Cav1, Hhatl, Cs, Rrad, Isg20l1, Pcbp1, Cpd, Serf2, Smad5, Mef2a, Ppa1, Pcmtd2, Dync1li2,
Ckm, Ankrd10, Thada, Cdc42, Plpp7, Dlat, Cdh13, Ccdc47, Kmt2b, Gatad2b, RT1-Da, Myl3, Mfap5, Paqr6, Pkp2, Slc38a2, Dst, Sln, Gdi2, Ltbp4, Myadm, Igfbp5, Chst10, Dusp7, Ywhah,
Pmvk, Jup, Ptgr2, Rsad2, Slc25a4, Cavin2, Rraga, Zeb1, Wsb2, Zfp36l1, Fbxw5, Agrn, Mavs, Pecr, Lix1l, Sdhd, P4hb, Fech, Txnip, Rps11, Eln, Ramp2, Adamtsl4, Kcnk3, Acsl1,
Fhl2, Cxxc5, Acadvl, Aldh3a2, Bsg, Plekhb2, Bmal1, Mrfap1, Rnf10, Dus1l, Jam2, Sox18, Canx, Mrps5, Bckdk, Tmcc2, Pkdcc, Hadhb, Tpt1, Psmd4, Hspa5, Pacsin2, Tmem50b, Plcg1, Ivd,
Ctsd, C20h6orf136, Nexn, Eef1g, Ube2b, Pnrc1, LOC690109, Miga2, Ybx3, Pmm2, Atp5po, Prkar1a, Ucp2, Pnp, Kcnt1, Mmp15, Tomm22, Mxd4, Ctbp1, Pmpca, Ppp1r14c, Atp1b1, Slc2a4, Ubqln1, Slc12a7,
Nrep, Btg2, Golga4, Cycs, Arid2, Ndufs7, Id3, Cd36, Tmem38a, Fmc1, Pln, Col4a1, Depp1, Hk1, Tcp1, Slc16a1, Csde1, Acta1, Agl, Psma1, Mtch2, LOC120101643, Pla2g5, Dnpep, Snx3,
Slc25a3, Casq2, Uqcrh, Snw1, Atp5mc2, Pgk1, Maf1, Pcsk6, Hadh, Ndrg4, Tns1, Nptxr, Cisd1, Gpsm1, Cd74, Bnip3l, Higd2a, Mcee, Hcfc1r1, Rnpep, Gpx3, Mims1, Nrbp2, Gja1, Adra1b,
Ppp1r3c, Alas2, Oxa1l, Tsc22d4, Mpc1, Coq10a, Ppp2r1b, Vegfa, Nudt4, Rbpms2, Atp5f1a

Set: Cyclophosphamide-25 mg/kg in Water-Rat-Heart-3d
